Set: CPC013 HT29 6H-s1053-10.0
Species: Homo sapiens
Database: Enrichr library LINCS L1000 Chem Pert
Set type: genes differentially expressed after treatment with a drug or compound
Resource: https://clue.io/

Up-regulated or higher (38):
AKAP10, AKR1C1, ALDH7A1, AP2B1, ASAP3, ASCL1, BAX, BBIP1, BCKDHB, C6orf120, CALM1, CAPN9, CARMIL1, CASKIN2, CCDC33, CCL19, CCL5, CDC14A, CEP97, CHRNA2, CLDN18, EHMT1, GAPDH, GYS1, H4C4,
HLA-DRA, HSPA1A, ICAM3, IKBKB, ISOC1, KIT, KYAT3, NOSIP, NR3C1, NRSN2, NRTN, RAC2, UBE2J1

Down-regulated or lower (16):
- LILRB3 (leukocyte immunoglobulin like receptor B3)
- LPGAT1 (lysophosphatidylglycerol acyltransferase 1)
- DERA (deoxyribose-phosphate aldolase)
- JUN (Jun proto-oncogene, AP-1 transcription factor subunit)
- BBS4 (Bardet-Biedl syndrome 4)
- CGGBP1 (CGG triplet repeat binding protein 1)
- CXCL9 (C-X-C motif chemokine ligand 9)
- DR1 (down-regulator of transcription 1)
- KLHL21 (kelch like family member 21)
- ZBTB35 (zinc finger and BTB domain containing 35)
- SMYD3 (SET and MYND domain containing 3)
- FHL1 (four and a half LIM domains 1)
- NUSAP1 (nucleolar and spindle associated protein 1)
- ATP2B2 (ATPase plasma membrane Ca2+ transporting 2)
- PPAN (peter pan homolog)
- SH3BP5 (SH3 domain binding protein 5)
